Gene list: Pramipexole
Species: Homo sapiens
Database: Enrichr library LINCS L1000 Chem Pert Consensus Sigs
Set type: genes differentially expressed after treatment with a drug or compound
Resource: https://maayanlab.cloud/sigcom-lincs/#/Download

Up-regulated or higher (246):
ABITRAM, ACP6, ADAM12, ADD3, AK4, AKAP12, AKR1C3, ALDH1A1, ALDH1A2, ALOX5AP, ANP32E, ANPEP, AOC1, ARHGAP26, ARMCX2, ASCL1, ASRGL1, ATP11B, AURKB, AZGP1, BBOX1, BCL2A1, BHLHE40, BHLHE41, BIRC5,
BLM, BUB1, CAMP, CAPN3, CASP10, CCL20, CCNA2, CCNF, CD320, CD48, CD59, CDC20, CDC42EP3, CDC45, CDH11, CDH2, CDK17, CEACAM1, CENPU, CEP55, CFI, CHEK2, CHI3L1, CKS2, COG5,
COL1A2, CREB1, CTSK, CXCL1, CXCL3, CXCL5, CXCL8, CYBRD1, DAPK1, DDX60, DLGAP5, DLK1, DLST, DNMBP, DPYD, DTL, DUSP2, EFNB2, EGR2, EGR3, EMP1, EMX2, ENC1, ENPP2, ESR1,
EZH2, FABP7, FAM107A, FAM171A1, FBLN5, FBN1, FEZ1, FOXG1, GABRP, GADD45B, GALC, GALNT1, GALNT12, GALNT6, GALNT7, GASK1B, GINS2, GNAQ, GPM6B, GPR18, GSTZ1, HAT1, HERC5, HJURP, HMGB1,
HMGB2, HMMR, HSDL2, HSPA2, HTR2B, ID1, ID3, ID4, IER3, IFI16, IFI44, IFI44L, IFIT1, IFITM1, IGFBP2, IKBKE, IL13RA2, IL17RB, IL1A, IL1B, ISLR, ITGB3BP, IVNS1ABP, JAK1, JUNB,
KDM3A, KIF15, LAMP3, LCN2, LGR5, LIG1, LRIG1, LTF, LY75, LYN, MARCKS, MCM3, MCM5, MCM7, MDK, MEIS2, MFHAS1, MGP, MMP1, MMP12, MMP7, MOAP1, MSH2, MSRA, MSRB2,
MYB, MYH10, NASP, NCAM1, NCAPG2, NQO1, NRCAM, NRIP3, NRP1, NUCKS1, NUP107, NUSAP1, OAS2, OAT, OLFM4, PADI2, PBK, PDGFRA, PDZK1IP1, PEG3, PENK, PIMREG, PIP5K1B, PLAT, PLAUR,
PLBD1, PLCB1, PLSCR4, PNMA2, PRPS2, PSIP1, PSRC1, PTPRN2, PTTG1, PTX3, QDPR, RAB27A, RASGRP1, RBP1, RCBTB2, RESF1, RFC2, RGS4, RNASE1, RNF138, ROBO1, RPIA, RRM1, RTN3, SCG5,
SETX, SFRP1, SFRP4, SIVA1, SLAMF1, SLC25A14, SLC4A4, SMARCA1, SMC1A, SMC2, SNAP25, SNRNP70, SORL1, SOX17, SPON1, SRPX2, SUV39H1, SVIL, TCIM, TCN1, TGFBR2, TIAM1, TJP2, TLE4, TNIP1,
TOP2A, TRIB2, TRIM68, TRIP13, TSPAN8, TSPYL5, TST, TTK, TUBB3, TUBB4B, TUBB6, UBE2C, UBR7, UCHL1, USP18, VRK1, WEE1, WFDC2, WIPF1, XAF1, ZNF423

Down-regulated or lower (245):
SLC30A1, COL6A1, AVPI1, FBXW12, SPRR2B, S100A4, RNF5, SPINT1, VAMP8, C1QB, TENT4A, FGG, PLK2, MFSD1, PEX11A, RHBDF1, POLR1B, THBD, PERP, CD36, DENND3, SPRR1B, CST6, LRRFIP1, WDR26,
PLAC8, DUSP3, REEP1, GABRE, TACC2, LRP8, FKBP4, LAT2, BLNK, ZNF160, AHNAK, FAM114A1, CST4, ERVMER34-1, KRT13, SERPING1, APOA2, GULP1, BDNF, APPL2, RUNX3, PSCA, RAP1GAP2, PLA2G12A, SERPINB9,
SOX11, COBLL1, FBXO28, GADD45A, PPP3CA, LIMCH1, TES, FBXO2, CNIH4, YIPF3, SYBU, NELL2, SAMD4A, SLC31A2, RAB29, NGFR, PLEKHA5, SFXN3, CYB5A, CHST15, S100A14, HMGN3, SLC38A1, USP3, UPK3B,
KRT8, AHSG, SLC4A2, TNS3, RNF187, CYP26A1, RHOF, DNAJA3, LYZ, EEF1A2, ARG2, LY6E, POLG2, CCL19, CFD, HACD2, CITED2, NUAK1, USP9Y, LSM5, TMEM45A, BEX3, CDKN1A, ADIRF, PPT2,
NNMT, TNNT1, PLXNB2, CLIC3, AMOTL2, SC5D, GSTM3, MEF2C, CTSW, PHC3, PRRG1, GPX3, FGA, TM7SF2, ADGRG6, EXT1, EPPK1, PWP1, ZNF512B, ATG3, KDM5D, TBC1D9, ZMAT3, TGFBI, RND3,
L1CAM, NPY1R, GDF15, BEX1, LYPD3, ITGB5, FRZB, CAPN2, DCLK1, NPIPB3, EIF1AY, XPO7, NUPR1, GNAS, ANGPTL2, TCTA, VTN, AQP3, NVL, EMP2, ADCY1, CTBP2, EIF5A, GPR87, ADCY9,
SERPINA1, PGRMC2, RPS27L, TFPI2, VDAC1, AREG, CST1, LRRC61, ACKR3, MT1M, MKNK2, LDOC1, SH3BP4, RASGRP2, PLPPR1, AXL, OPN3, KRT18, GJA1, CPT1A, PRSS8, P3H2, TNFRSF10B, NKG7, HSPB8,
PLAAT3, PLA2G2A, ITGB1BP1, NTS, KRT16, ATP6V0A4, BCAM, TAP1, NUDT9, IPO13, HOPX, NR4A2, SNX13, CYP26B1, TRIM29, FLT3, LPCAT3, TFRC, ARNT2, MET, MAGEA3, SLC6A8, CXCL9, APOB, RUFY2,
ERBB3, SECTM1, OSBPL3, EMC7, HCFC1R1, ADGRG2, SH3BGRL3, DEGS1, PLXNC1, CHAC1, CDH1, RHCG, SLC20A1, INHBB, KRT6A, APOE, SCNN1A, SLC7A5, EPHA2, RBM34, CNPY3, THAP11, ADRB2, RTN1, IL18,
SPON2, ZFPM2, VAMP1, AHNAK2, COL11A1, MOCS1, ABCC5, S100A10, CYC1, ARHGAP29, PAM, ASS1, RPS4Y1, COXFA4L2, HOXC6, PRKCZ, PXN, PIEZO2, SGPL1, PPL
